# Capmatinib_NCI-H596

Organism: Homo sapiens
Source: Harmonizome dataset Tahoe Therapeutics Tahoe 100M Perturbation Atlas
Set type: drug perturbation
Association: gene-drug perturbation associations by differential expression of gene following drug perturbation
Measurement: gene expression by RNA-seq

Capmatinib perturbation in NCI-H596 cell line (Tahoe Therapeutics)

Increased expression (82):
PITPNC1, FN1, INHBA, LIMS1, THSD4, MACF1, ZFAND3, PDE4D, HMGA2, ASPH, INTS6, EGFR, MYO10, NPAS2, MYO1E, BRIP1, LAMA4, ALCAM, OXR1, RAB1A, ITGB1, FER, ANKRD12, MAGI2, PLOD2,
GBE1, PDLIM5, NALF1, CSNK1A1, HIVEP3, NFAT5, ARIH1, SEMA3C, SERPINE1, SEC31A, TTC3, FNDC3B, MMAB, NF1, SYAP1, TANC2, CANX, PABPC1, ERRFI1, JARID2, TPM4, MAP3K2, PUM2, AKAP13, NAMPT,
ZBTB20, RPS19, HIVEP2, SBF2, KMT2C, HERC4, MYOF, RPS6, ARL15, ESYT2, CTBP2, SLIT2, NCOR1, KMT2E, SMAD3, FNIP1, MEF2A, TRIO, KTN1, MYCBP2, TRPM7, DNAJC3, NPM1, HSP90AA1, RORA,
EXT1, KANSL1, P4HB, RAD51B, RPL26, ENO1, AFDN

Decreased expression (72):
- ERO1A (endoplasmic reticulum oxidoreductase 1 alpha)
- NDRG1 (N-myc downstream regulated 1)
- HSP90B1 (heat shock protein 90 beta family member 1)
- VIM (vimentin)
- MT2A (metallothionein 2A)
- PTMA (prothymosin alpha)
- GAPDH (glyceraldehyde-3-phosphate dehydrogenase)
- ITGA6 (integrin subunit alpha 6)
- SLC38A1 (solute carrier family 38 member 1)
- HSPA5 (heat shock protein family A (Hsp70) member 5)
- CAMTA1 (calmodulin binding transcription activator 1)
- SMYD3 (SET and MYND domain containing 3)
- TMSB10 (thymosin beta 10)
- TPT1 (tumor protein, translationally-controlled 1)
- RICTOR (RPTOR independent companion of MTOR complex 2)
- FTL (ferritin light chain)
- PTK2 (protein tyrosine kinase 2)
- GCLC (glutamate-cysteine ligase catalytic subunit)
- RPL12 (ribosomal protein L12)
- PKM (pyruvate kinase M1/2)
- PRRC2C (proline rich coiled-coil 2C)
- DSCAM (DS cell adhesion molecule)
- MED13L (mediator complex subunit 13L)
- HSP90AB1 (heat shock protein 90 alpha family class B member 1)
- USP34 (ubiquitin specific peptidase 34)
- ANXA2 (annexin A2)
- RAP1B (RAP1B, member of RAS oncogene family)
- GOLGA4 (golgin A4)
- CXCL8 (C-X-C motif chemokine ligand 8)
- HNRNPA2B1 (heterogeneous nuclear ribonucleoprotein A2/B1)
- GPC6 (glypican 6)
- EIF1 (eukaryotic translation initiation factor 1)
- RPL9 (ribosomal protein L9)
- FHIP1A (FHF complex subunit HOOK interacting protein 1A)
- JMJD1C (jumonji domain containing 1C)
- P4HA1 (prolyl 4-hydroxylase subunit alpha 1)
- TXNRD1 (thioredoxin reductase 1)
- WSB1 (WD repeat and SOCS box containing 1)
- RPL19 (ribosomal protein L19)
- RPL37 (ribosomal protein L37)
- FBXO11 (F-box protein 11)
- SRRM2 (serine/arginine repetitive matrix 2)
- NKD1 (NKD inhibitor of Wnt signaling pathway 1)
- GARS1 (glycyl-tRNA synthetase 1)
- BPTF (bromodomain PHD finger transcription factor)
- RPL23 (ribosomal protein L23)
- FLNB (filamin B)
- VOPP1 (VOPP1 WW domain binding protein)
- SPAG9 (sperm associated antigen 9)
- PTPRK (protein tyrosine phosphatase receptor type K)
- STC1 (stanniocalcin 1)
- ZSWIM6 (zinc finger SWIM-type containing 6)
- RPS8 (ribosomal protein S8)
- EEF2 (eukaryotic translation elongation factor 2)
- RPLP1 (ribosomal protein lateral stalk subunit P1)
- CD55 (CD55 molecule (Cromer blood group))
- GOLGB1 (golgin B1)
- GFPT1 (glutamine--fructose-6-phosphate transaminase 1)
- TENM3 (teneurin transmembrane protein 3)
- EZR (ezrin)
- ELL2 (elongation factor for RNA polymerase II 2)
- ANKRD11 (ankyrin repeat domain 11)
- RPL37A (ribosomal protein L37a)
- PCCA (propionyl-CoA carboxylase subunit alpha)
- AGAP1 (ArfGAP with GTPase domain, ankyrin repeat and PH domain 1)
- LMO7 (LIM domain 7)
- LDHA (lactate dehydrogenase A)
- MYO9A (myosin IXA)
- NRG1 (neuregulin 1)
- BNIP3L (BCL2 interacting protein 3 like)
- EFNA5 (ephrin A5)
- PTPN12 (protein tyrosine phosphatase non-receptor type 12)
